Gene list: LJP008 A549 24H-CTB-10
Species: Homo sapiens
Database: Enrichr library LINCS L1000 Chem Pert
Set type: genes differentially expressed after treatment with a drug or compound
Resource: https://clue.io/

Up-regulated or higher (5):
CCL2, EMP1, EFEMP1, CXADR, TIPARP

Down-regulated or lower (11):
- ADGRG6 (adhesion G protein-coupled receptor G6)
- CYBA (cytochrome b-245 alpha chain)
- DLK1 (delta like non-canonical Notch ligand 1)
- HMOX1 (heme oxygenase 1)
- IGHM (immunoglobulin heavy constant mu)
- IKZF1 (IKAROS family zinc finger 1)
- JCHAIN (joining chain of multimeric IgA and IgM)
- KAT6B (lysine acetyltransferase 6B)
- PECAM1 (platelet and endothelial cell adhesion molecule 1)
- PROM1 (prominin 1)
- RBP1 (retinol binding protein 1)
